# Increased resistance to drug in PANC-1, Gemcitabine 25.0 nM

Organism: Homo sapiens
Source: BioGRID ORCS
Library: SAM v1 (Zeomycin) (CRISPRa, activation, SAM (NLS-dCas9-VP64/MS2-p65-HSF1))
Format: Pool, positive selection
Genes scored: 23088
Analysis: Log2 Fold Change (L2FC)
Hit criterion: Score.2 (p-Value) < 0.01
Study: Ramaker RC (2021), PMID 34049503

Activation of the hit gene confers resistance to gemcitabine in a PANC-1 cell background

Hits (2720):
PRKAR1B, BTNL10P, SMAGP, GALC, GLI3, SNX10, PLPP2, CENPE, EGR3, SPTA1, SHPRH, SHBG, LEP, SPACA5, ZBTB20, RIMS1, CYP26A1, CALCOCO1, STARD8, DAP, ARL2BP, IGF2BP3, SYT4, SMYD3, DHRS4,
METTL18, PHACTR3, ZNF621, ATIC, ICAM1, LGALS3, SLC43A2, BNC2, MYCBP, PRSS3, TMEM164, WDR7, CD177, CSGALNACT1, ECHDC2, EIF3E, C1orf52, MBNL1, BCAS3, PPP1R3F, ZNF655, C20orf203, CENPU, HBEGF, HSP90AA1,
CDC50B, MRPL21, RNF2, CFAP410, ZNF648, TUBB3, HEATR5B, DENND5A, BARD1, IL1B, RIN2, SLC52A2, DOCK9, PHEX, DHX8, MAGEA4, VWDE, RAB10, SCAI, TRAPPC3, FGFBP1, ANO2, GNA13, CALHM1, SACK1F,
ALLC, LINC02897, HACE1, BTBD8, RHOH, SKIC2, RHOC, CIDEB, IPO7, ZBTB10, DBNDD1, SLC34A2, SMARCA4, RPL13A, PCDH10, TTLL6, PTH, PDGFA, MOCS2, DUSP26, PTRHD1, MEGF11, VPS45, SLC29A3, METTL24,
MYT1, ACTN3, PDLIM1, QSOX1, RRM2B, ZNF474, FSD1L, TBXAS1, ZRANB3, OR10J5, RAB24, DOT1L, WDR24, PCMTD2, NRSN1, TAF9B, ZNF667, CHRNA2, WDR47, MORC4, URGCP, CREM, CARNS1, PARP12, CYBC1,
ATG9A, NTAQ1, C8orf89, TCF12, MYO3B, CYB5R3, GPX1, RNF38, CPNE2, CYP2S1, ZNF829, OMD, PSIP1, CDC6, TPRKB, VWC2L, TXLNA, BYSL, CORO1B, TEAD3, HRH1, LRIG3, DTNBP1, DNAAF8, RPL27A,
LCE3A, IQUB, SAT1, PROKR1, TTC23L, RCAN3, LRP1B, ZNF782, RASSF7, KRTAP1-5, HAUS1, ZNF396, TRARG1, IMPACT, PPCDC, MAOA, APOBEC3G, SCFD1, AMPD2, SLC38A1, GBP1, DTNA, ATAD3A, PCDHAC2, DRC7,
FAM219B, RPN1, VCF1, PKHD1L1, IL40, FEM1A, C1orf226, XAGE5, CYBB, CNKSR3, FZD10, TBX21, ARPC4, TRPM6, ANKRD66, NUDT22, RND1, ZFR, C5orf63, MCM5, PRELID2, CAPS, TMPRSS11D, SMDT1, PPP1R12B,
MCTS1, TMEM165, ADGRE5, FDFT1, DUSP1, SPRED1, FBXO4, GNRHR, PRKCZ, OR2A5, RAB35, TSN, RXRG, NKX2-4, CCDC179, DDT, OSBPL10, ATP2B2, ATL1, ZNF331, GBX1, PRORY, ACLY, NRXN1, PTGR1,
ZMAT3, ZNF446, SCAMP2, MTMR14, NKX2-5, ITGA3, ZNF155, ESRRA, OR51S1, ABTB1, PRDM11, CSKMT, GCN1, EWSR1, CFAP210, CGB3, CHRAC1, HENMT1, OAZ1, TMEM108, SMURF1, SLCO1B7, CAPN8, SIPA1L1, EBF3,
CTDNEP1, RBM46, NUDT3, ATP10A, TRAM1L1, MRRF, OR10J1, DNAJB11, GPN1, WDR44, CEP70, PLAAT3, CCER1, DUSP2, PLEKHA5, CNOT11, PABIR2, USO1, UTS2, TMSB15B, STAP2, PTPN21, AFP, FRMD3, MFNG,
CDC20, OR51D1, ZBTB4, SLC22A16, RGMA, CHAT, NFATC4, LMOD2, MFSD6L, DOHH, PDC, PROCR, ODC1, TFAP2D, XPNPEP1, LMX1A, VPS26A, SQOR, NDFIP2, DYNLL1, MARCHF3, CGREF1, UACA, CAB39L, P4HA3,
SYNPR, CEP135, ELK3, PGLYRP2, FTSJ1, ZBTB26, FOXC1, PODNL1, CASP7, DDR2, KRTAP17-1, UBXN6, DENND2D, TRIM39-RPP21, GABRR1, SLC67A1, SLC2A11, PPARGC1B, PARG, ZNF135, REEP6, SAFB2, TFEB, ARHGAP10, ALKBH5,
BDH1, SLC15A2, GUCA1C, SLC71A1, PTPN12, RPP30, GGN, SMG8, MME, SMG5, OR8D4, IL4I1, ARG1, WDR31, ATAT1, EPS8, XRCC6, LIMA1, RAB33A, CCDC25, GLP2R, ERP44, PACSIN3, NR4A2, CA13,
B4GALNT1, AKAP4, NSUN4, NKX3-1, TSNAXIP1, SDHAF3, TMED9, POLR1D, ALDH5A1, MEI4, CARM1, KRTAP5-6, KRT81, AP4S1, CPB1, ARHGEF4, SLC25A10, CAMKV, BAAT, OR10T2, IFNGR1, KCTD15, HTT, PNOC, GIMD1,
MED30, ZNF830, ASAH2B, ZNF711, LCN8, SULT1A1, RNF148, SLC39A7, ZNF207, SNCA, AHSG, FAM204A, SLC7A8, C1orf53, GLB1L3, ZNF627, EGLN2, KATNAL1, LCE1B, DGKA, HM13, CDH26, DRC4, MAOB, ICOSLG,
G6PD, ARHGEF38, NXT1, TCF4, TMEM97, SEC14L2, RPS26, PGAM4, DLX5, ZNF793, AGAP2, EPRS1, PUS1, GJD3, TMEM168, FSHR, SYNE1, CNPY1, VEGFA, NTNG2, PTGER4, HSD3B7, LINC02898, TTC7A, IFIH1,
UBE2D3, STX4, REXO2, GPR151, TLCD3B, SEMA4G, PLEC, CZIB, NOL4, NFYA, ACTR5, TPRN, RBMXL3, C9orf85, CFAP206, ERP29, SLC4A8, PCNP, OLFML1, ZNF583, RBM41, LIPM, GLRX3, HAVCR1, PHB1,
LATS1, TMC5, SYPL1, MDGA2, HAS3, ZNF436, ETV2, BCL6, SERP2, HNRNPC, RPL29, DCDC2B, ZNF681, RALYL, C14orf39, PDGFRA, N4BP2L2, CLUH, TRAPPC10, ATP23, SPZ1, PHF21B, RETSAT, ORC2, VEZF1,
ZNF616, NCKAP5L, ANKLE2, CTNNA3, NICOL1, CNTN1, TSLIG3C, NME3, DPY19L3, FUZ, RCN3, TOR1AIP1, RAD21, PGR, GC, EFNA4, CCDC150, EFHD2, ACTBL2, PACS1, ERICH6B, SLC39A6, PCSK1, TGIF1, SOCS4,
AIFM3, SETDB2, SRSF1, ZNF76, CHST4, FAR2, OR10P1, MBD6, NMRK2, HPCAL1, ERMAP, LILRB1, RBCK1, RABAC1, ZFTRAF1, TMEM255A, KRTAP19-7, MAP3K7CL, MAFG, OXNAD1, SCARA3, FTMT, SMARCD1, SAGE1, PLEKHA1,
MSRB3, TEC, ST6GALNAC3, JMJD1C, TAF7, MSH5, RPS19, ARMC2, UBXN8, LGALS3BP, FBXO33, CAMP, CLEC18A, CCR7, MEAF6, SETDB1, TMC6, DDX55, STAMBP, AGPAT1, TRIM50, FAM171A1, UQCRHL, FGF17, TRAT1,
SLFN12, RPL39L, BRICD5, TMPPE, RTF1, H3C6, PLEKHB1, CLEC12A, INAVA, PARP15, E2F8, MBOAT1, SLC25A1, ANKRD54, ALG11, TLK2, SETD9, NQO1, SATB1, CCDC14, VPS25, KIAA0586, ZNF69, ACVRL1, APPBP2,
CFAP57, RAB39B, CPNE5, ARAP1, FBXO39, RTL8B, RFPL2, RERE, SLC30A8, ZNF391, RAB11FIP2, PML, TMEM235, PGAM5, PSMB7, SV2C, KIF4A, SH2D3C, TMEM255B, MYRF, RBFOX2, KLF9, RCAN2, STK32B, SLC5A10,
LEUTX, NOTUM, ZNF497, SSH2, H2BC4, KCNH4, FHIP2A, SPHK2, SLC13A4, NOL11, SYT17, TSLIG2, SIAH1, E2F6, OR2B6, FUCA2, SLC35G3, PHACTR4, PCIF1, SLC25A22, EPS15, RLN2, STAP1, PRMT9, PEG3,
CHTOP, CHKA, KRTCAP2, LGI2, POC5, PDAP1, DACH1, TMEM185B, ZNF280B, PFKFB3, UTP23, KRT5, FAM135A, ABCC10, PTAR1, CUEDC2, TOMM70, SRPRB, CYP3A5, NKD2, INF2, ZNF701, ZC3H12B, FOXO3, FBXO41,
NPRL3, TAP2, PTPN3, PRPF38B, RGS11, TMEM95, CCDC33, FOXD4L6, ONECUT2, RTN4, FAM9C, MPRIP, EFCAB11, PPM1J, NKX6-1, MAN1A2, BEX5, SST, KLKB1, PTGIR, CCSER2, TBC1D10C, ANKRD6, MED14OS, DCAF12L2,
WWC3, MIGA2, OR10H5, ARMCX3, OGFOD2, ZNF596, PRKACB, ZNF597, RGS6, ARID2, PTH1R, GNL1, MBD2, TAS2R14, MINPP1, MYO1B, GMPPA, PGD, DNAJB9, CD53, SIRPA, DLG4, POLE4, C4BPB, CD36,
KLRC2, LZTS2, TAMM41, PRR35, GOLGA6L4, KRTAP10-12, GLRB, R3HCC1L, GPALPP1, LINC02907, SYBU, NOX5, CD28, FPR1, GLT8D1, CLYBL, STRBP, JPH1, LDB3, MAPK9, RGS3, PLXNB1, OR8B3, DAB2IP, LHFPL4,
VSIG2, TMEM256, ARID5B, SLC30A3, KIF1A, PNCK, SLC16A7, PIWIL3, CARHSP1, CADM2, CDC25A, CACNB1, STK3, SDC3, PABIR3, ETFA, GRM4, KCNB1, NUDT9, CAPN2, CUX1, RABL6, COIL, VPS13A, VAV3,
EEF1B2, NXF1, GPR180, MTM1, SAMD13, SPEGNB, PDSS2, U2SURP, ARHGEF37, CCDC140, SERF2, HLA-DRB1, MYL4, NT5DC2, ARHGEF15, GNA15, CD7, CALB2, CISD1, CCDC92, NOS1AP, HIKESHI, IFIT1B, MRPL13, HAND2,
CYP7B1, H4C2, PCBP2, SLC35A4, SLC8A2, TRPC6, NUBP2, CCL3L1, KRTAP3-1, SLC35A2, INHBB, EXO5, MTFR1L, PIGO, P2RY4, LLPH, EFEMP1, TMX3, ENPP2, DHRS1, KRT20, FOXD4L4, PQBP1, KRTCAP3, MYOG,
SYT1, RABL3, TP53I11, ADAM17, ELOA, TMEM82, SEMA3G, AKAP1, MAP7, MAP3K3, RAB25, C9orf72, COL7A1, UBE2T, MRPS28, CTSH, VEGFB, IQCF1, BANF2, ZC3H14, EIF4H, FST, UBA5, NTRK1, SLC35D4,
CRYZ, SOCS2, PCDH20, TBC1D10B, MAGEB1, DMTN, GPR17, SHLD1, GYG1, CEACAM8, HEMK2, HMMR, SLC26A1, STOX1, RALA, SOX14, MIS12, HS6ST3, SERPINC1, HDAC1, EXOSC8, SMIM10L1, IFNA4, KIF3C, DYNLT5,
PLCL2, RAD23B, STARD5, MEGF9, HSPA12B, RC3H1, OR2L5, SLC6A2, ZSCAN2, LIMK2, LST1, TERF1, MSL3, ERV3-1, PLB1, ITGB1, KRT33B, GPR63, NCLN, PFDN2, FLRT1, LRIG1, PTPN23, QPRT, OR7D2,
RCC1, SCGB2B2, C1GALT1C1L, OR56B4, SLC6A12, FAM25A, TMEM234, EDDM3A, OCIAD1, ARHGEF7, MCM8, SF3A3, SPEF2, OR8H3, RAD17, BCCIP, LCE3C, RAB18, TIPARP, TMEM79, TRPV1, LANCL1, RNF39, CYP1B1, DST,
OSBPL3, KHDC1, MAPRE1, DRD1, TBX20, CNN2, VIPR2, IL3RA, CYP4Z1, GALNT5, DDX41, TRA2B, SAA1, SH3KBP1, APOM, OGG1, BEND2, KLRC4-KLRK1, HMHB1, WDR35, ARHGAP22, TSLIG3A, FBXO43, SPAG16, LPAR5,
CALCB, ABCC3, MAML3, RUBCNL, HLA-DRB5, PCDHGB6, NDRG3, CDR1, ADCK1, RHOG, UBC, DMXL2, MCTP2, KCNH2, UBXN7, CMIP, GDNF, VCL, LRRIQ4, PPIAL4G, CPB2, H2BC14, DHX29, OC90, SLC22A9,
RPS27A, STT3A, SCAF11, FMN2, ZC3H12A, KLF11, VCPKMT, SLA, TBL3, CYP3A4, MXI1, CDKN2AIP, TCTN2, CNGA4, MTCL1, FAM156B, C3orf18, EIF2B5, AGAP11, FXYD1, TRIM58, MAB21L4, CLTC, KRT8, PDCD1,
SMUG1, HPS5, CRYM, BUB1B-PAK6, COX6A1, GLRA4, SORBS2, SMIM10, NSD1, SMAP2, GSTCD, SLC5A11, IL38, TLCD2, BTN3A2, SLC17A2, PPP1R10, NPY4R, GTF2IRD1, PEF1, GNB1, CAMK2N2, NIPSNAP1, SIN3A, KEL,
LMTK2, WNK4, ZNF208, R3HDML, ORMDL2, SYT12, CDKL5, SCGB1C2, GABRA2, COX6B2, FOLH1B, SACK1A, ATF3, NME8, BCKDHA, NIPAL1, ASPHD1, TMEM62, HNRNPH1, SYTL1, ELOF1, MBP, ZBTB24, MFSD8, CD86,
MRPL37, ITIH1, KRTAP10-8, PRDM12, ACP5, MCF2, KMT5A, TRPV2, PRH2, ATG3, SUPV3L1, DARS1, PPFIA2, CYP26B1, HMOX1, CCR10, SRSF12, SLC44A1, CDCA3, RAG2, ZC3H11D, ETS1, CARMIL2, PPP1R12A, RNF185,
PDZD9, CTHRC1, ARMS2, LRRC36, CAPRIN1, ATP6V1H, ATP5F1A, INTS7, RAD9A, PORCN, EGFLAM, SLC3A2, SLC26A4, MESP2, ZC3H13, ZSCAN5A, SHC1, BRF2, OR3A1, MCAM, TUBB2A, SH3BP2, ADCY9, USP2, ADRA1B,
IPO11, CXCL11, PLEKHG7, DDX20, SGK1, FETUB, TP53BP1, SRC, CPT1A, GABPA, BARHL2, ABL1, G0S2, PIWIL1, TMEM204, GSTO1, CD24, BACH2, GALNT13-AS1, ATP12A, LCORL, SNAP91, CUL4A, NUP54, RTBDN,
RIC3, SEMA6B, PIBF1, SPMIP6, GLOD4, PRAMEF12, TRIM34, CACNB3, SPMAP1, RPL41, RUNX1, JPH2, SLC12A6, ASCL3, IFI27L2, KCNRG, HIPK1, EIF4A3, CDS2, HCCS, APOC3, CALY, RAB4B, LYPD6, ZNF43,
GYS1, NEUROD4, DUOXA2, KRABD1, MAT1A, ASTN2, SULT1A2, PI4KA, PALS2, GNMT, PPP1R3C, DNAJC6, ACKR1, TARS1, SLC67A2, GPR183, BACH1, EBLN1, COQ5, HBQ1, MAP2K5, AP3M2, EFCAB9, SKAP2, PLPPR3,
CMTM8, FERMT3, PDIA3, LMNB1, ZNF518A, MTRNR2L9, OR11H4, ZNF580, TSC1, KLRK1, NRROS, ZG16, NQO2, SLC49A4, CALML4, ZNF185, AQP7, NUCB1, CCDC77, KRT73, ANAPC10, KLK6, SLC22A3, TMEM259, CCK,
SMIM23, LMTK1, RNF32, CDYL, NAV1, SCRN1, CTAGE6, PHACTR2, ZGPAT, NYAP2, IGFL4, C10orf95, NM_001282323, STING1, NLGN4Y, TBX6, HYOU1, DRP2, BRDT, KCNE4, UCP1, ATG16L2, SSH1, ZNF398, TMEM33,
UEVLD, OSBP2, GLB1, ZNF134, PPP1R14B, PIP, CLIP3, TBC1D20, RBBP8, BICD1, CAVIN1, SLITRK4, PWP2, DNAJA4, UBR7, RB1CC1, HSPA4, RACGAP1, SSR4, NIPA2, VWA2, SPAG9, RAB3A, SEPTIN4, CD37,
ZC3H11C, LYPLAL1, POLR2G, PDE1C, ARSI, S100A1, XXYLT1, DNMT3L, TRIP10, MOSPD1, OR6Q1, RAVER1, SUN3, ZDHHC13, KLF7, RAB15, TCEAL4, GOLM1, SUPT5H, ZNF385D, ZNF75D, RUFY2, UCMA, NSUN6, GRIK3,
GTSCR1, RASSF1, PRKAR1A, PTK2, TBL2, C2orf76, WTAP, GABRB3, CLK2, HVCN1, CRKL, TNFSF10, CPNE4, ZNF48, SGCD, NEIL1, TMEM151B, PLP1, TRIM7, FAM240A, BMX, ENPP3, GPR149, POLR2A, PLS1,
DNTTIP1, ALDH18A1, FOXN4, ITGA5, NRN1, PCBP4, UTP3, NOBOX, PSMD4, POGLUT3, SPINT1, SERPINB2, GAREM2, CPLX3, SEPTIN8, GPT2, USH1G, FNBP1, RND2, SMARCC1, KRT16, C14orf93, PIRT, MFF, NARF,
SPO11, SEMA5A, PRNP, GNAL, PRKACG, CHRDL2, TIMP2, NUBPL, GUK1, GALR2, C16orf89, PDLIM2, ZFP36L1, CKS1B, MPIG6B, WFIKKN1, ATOH8, POGZ, OSGEPL1, TXNL1, HSBP1L1, LARP1B, MAB21L2, TSSK4, HMX3,
NDUFB6, GHRH, LIMCH1, PDZD4, PPFIBP2, RSKR, GPR176, MED9, PSMB10, EIF4E, BIN3, UGT1A7, ZMYM3, RASGEF1B, ZRANB1, TYSND1, ATE1, MEP1B, STC1, ACTR3C, TXNRD3, ANXA8, GJB6, HTRA1, ERICH2,
GPD1L, CD33, ANO6, SLC60A1, SMIM17, DSPP, GRM1, SERPINB7, TMEM167A, KCNK15, GATA2, DAPK1, LNX2, PCDHGA2, VPS35, LAS1L, PLAUR, STON1-GTF2A1L, SLC22A10, EML4, ABCA5, ZNF540, COX15, S100A12, ZNF202,
IL18BP, SPATA2, RAB40C, MTRNR2L4, CST1, TBX15, RAB20, SEMA3E, INPP5D, CT45A10, CSTL1, LOXHD1, ASB3, SPCS3, GGT1, ANK3, MIR3667HG, CRYGC, PRIM1, PPIL1, RRS1, C22orf23, MYH9, UGGT1, HS3ST4,
MAP2K3, VPS35L, CA12, VSIG4, SPINK9, STIM2, OPN5, IGFN1, SPATA31A1, GASK1B, NHLH2, TMEFF2, RMP24, SLC12A8, ADAM2, AK4, CLK3, TAAR2, PARD3B, KIR3DL3, TMEM38A, TBC1D3F, ZNF638, SLC4A11, TPTE2,
AFAP1L2, DDX3X, C17orf100, FKBP7, SP7, MGA, TMC7, RHOBTB2, HROB, RFXAP, LAYN, PC, USP54, DDB1, SLC11A2, HOMEZ, GPATCH4, BZW1, ASAH1, LAMA5, SYNJ2, H3C12, HELZ2, CRYZL1, UBE2G2,
CNOT2, SMYD4, STYXL2, RBBP4, IL18RAP, GDF10, ZFYVE1, SYNE2, SRGAP1, INVS, USP19, DIS3L, PIH1D1, BCDIN3D, TMEM106C, TMIGD3, CPQ, MCCC2, CYBRD1, PRR23A, FCHO1, NR5A2, KRTAP5-5, NUBP1, TYRP1,
SUPT16H, DNAJB6, PRSS8, EPB41L4A, UBR1, DEGS2, C8orf58, LIPT2, MEOX1, SMARCAD1, ASCL1, FAAP24, VNN1, CRTC2, CELF6, ZNF222, INCA1, ITGBL1, C11orf96, HNRNPA1L2, SFXN5, PTCHD1, GHRL, IL1RAPL1, MYOM1,
SLITRK6, SSU72, NM_001007249, TMEM214, KRT72, GAPVD1, SNAPC5, FER1L5, BCAR1, TCIRG1, AHCYL2, OR51V1, AGAP6, SNAP29, ANTXRL, COQ10A, RBM22, UPK2, DBF4B, MGAT4B, S100A13, OXR1, PRTG, NLRP2, VAT1L,
ERLIN2, LPAR6, SMAD3, NAPRT, ZNF529, F3, CFAP58, KRTAP4-1, LPXN, SYT3, HDAC9, MOB1A, PLIN5, PCM1, EML1, GCOM1, PSD3, WDR87, CTNNA1, HHIP, LINC02693, STEAP4, BBS9, FZD3, SMARCD2,
RASSF2, PHF3, EPB41L3, EIF2B1, PCBP1, LELP1, GATA3, CIITA, FIRRM, ANKEF1, P2RY12, H4C16, ARHGAP11B, ACYP1, SPATA32, ACTN2, ICA1L, EDA2R, VPS37C, OR2T8, GNA12, SLC25A48, ZFP90, COQ8B, ACOT12,
TJAP1, PSMD5, OR6X1, RUBCN, ARMC7, GALM, KLLN, PDE1A, FBXO7, GJA9, CARD6, CORO1C, SLC37A4, ITM2A, COX20, AK8, CDA, ZNF804A, GRIA4, RNPS1, SERPINA10, FOCAD, KRTAP4-8, KIF16B, TESPA1,
RAB5C, NPBWR1, SH3PXD2A, RDM1, RHOT1, PTHLH, NOS1, MOSPD2, 9142, CPN2, MISP, GLIS1, STIL, SNRNP70, COL8A2, RP1L1, BOP1, OR52N1, TARBP1, AHCYL1, OR10R2, GPBP1, GPRASP1, SEMA4D, POLR3H,
STARD10, NPNT, FRG1, PRPF18, SLC41A3, MKRN1, TSR2, SLC39A8, ITPKB, C12orf76, TRHR, TEF, APOA4, DGCR6, SPATA31C2, FGFR2, TMEM200C, CRB3, CCDC62, SEZ6L2, PAFAH1B1, MED8, PABPC4L, CLDN17, SURF1,
SMARCA5, SPIN3, CYLC2, KRTAP19-6, AGGF1, GDPD1, DPP4, NDUFS3, MOSMO, CASZ1, MAFB, SLC38A3, RINT1, BTBD19, MIOS, TNC, WASF2, MMRN1, PTPRU, NFKB2, C1QL2, GPKOW, SLC35F2, NKAPL, TAS2R38,
AFG2A, CTDSPL2, SLC25A37, SNRK, KCNJ1, AKAP12, CEACAM6, BSND, DCLRE1A, ACADM, NCCRP1, S100Z, DOK4, FHL1, NT5M, GAGE10, FGR, TRAF3, SP5, ATP5MJ, NOTCH4, CABS1, DNM2, SLC39A1, SEMA4B,
ZNF304, TCF23, EVA1A, ZNF287, DLGAP2, USP43, HEMGN, C2CD4C, MARCHF2, MMP2, PRDX5, GMPPB, FAM43B, FSCN1, IWS1, MPP7, ELOVL3, BLOC1S2, ACY1, SERPINA1, GUCY1A2, MAGEA5P, FXYD6, BMP6, CSMD3,
ORC1, CACNA2D3, CFAP68, ODF4, SLC22A1, SSTR2, TPM3, PITX1-AS1, GCFC2, WWP1, TBC1D10A, CORT, CLCA2, MLF1, TRMT10B, PASK, PXYLP1, NUP62, FCGR2B, PGAP2, OPN3, RAB8A, BRI3BP, MYD88, RPL19,
ID2, TSPAN1, GAL3ST1, LRTOMT, HTN1, NIFK, RPL5, TTC21A, MARCHF10, EXOSC5, NM_001282503, MYEF2, NACC1, GTPBP2, RPL11, KMT2D, JAK2, ABCB5, CECR2, GJB3, PPP6R3, OLFML2A, WDR48, PTPRE, ACKR4,
GPANK1, FAM53C, PLPBP, NTNG1, SLC38A9, TAS2R16, RTN1, SULT1C3, HFM1, TPM4, LINC00452, TFF1, DUSP15, BTBD7, ARGFX, TMEM179, B4GALNT2, DIAPH1, RLBP1, DZIP1L, VCPIP1, RESP18, CATSPERQ, NDE1, MCMDC2,
BBS2, THAP4, CTTNBP2NL, BDNF, PCDHB12, RIMBP2, KIAA0825, PDE11A, MAX, ACACB, DRC3, LDLRAD4, SLC15A5, EDEM1, JAKMIP3, KLHL32, MST1L, SSTR3, ALDOA, THAP6, PRICKLE4, CASKIN1, TAS2R5, TASOR, FLI1,
ANKS3, PI15, OR9I1, WASHC4, NPTXR, PDE4A, PIP4P2, MYH11, KNCN, DUSP13B, LINC03122, PBX4, OR4D9, GRIN3B, NMT1, ZNF334, KRT86, C1QTNF8, LLGL1, ZNF518B, CSHL1, SYMPK, INSL4, NECTIN3, STMN1,
IL11, GPSM1, TTC5, DDX27, MTIF3, MRPL24, COQ4, XYLT2, NECAP1, RUNX3, ITGB5, USP12, HDDC2, SLC30A7, SHLD2, SNIP1, NFAT5, VAX1, PIK3C3, SAMD7, ZNF546, HPS1, CLUL1, GNAI2, SESN3,
TIMM22, MRPS12, NANOGNB, UTS2B, GPR141, OTX1, ATP6V0A2, FGF8, SERPING1, SHB, ORC4, MRPL44, ITGA10, PPP2R2A, TBC1D3E, NDUFAB1, CD14, P3H1, STAT6, TIPE1, WBP1L, LINC02870, ZNF519, CLK1, C1orf56,
ELF5, NIN, TINAGL1, DLG5, CHD4, MAS1L, TRAPPC5, IL36RN, ANKRA2, TSPAN15, PAX7, MCM10, PFKM, ERVFRD-1, IMP3, PCDHB2, SMPD3, TIMM8A, TP53I3, CHEK1, GIPC3, NAA11, RECQL, C20orf173, AFAP1L1,
DYSF, PDE4C, MAGEA11, CST4, RTN4IP1, REN, ATG2A, AKR1C2, LDB1, TTC29, RPS27, RPL34, SLCO1A2, TM7SF2, ARNT2, ST20, DNAJB2, TTC39C, AP3B2, CFHR2, RPS6KA4, PEX5L, XRCC2, LOC100134391, LINGO4,
SACK1E, HEPH, SMIM12, ACSL1, CYLC1, DMRT2, OR7G3, PARL, NIBAN2, NDRG2, PXDC1, PABPC5, SLC28A2, CSRNP3, SCN7A, DBI, MRPS22, OR4F15, UBTD1, ST3GAL3, ETNPPL, SLC45A1, TRPT1, GON7, PRRC2A,
SP2, DCAF5, PGM2, GDF6, PDE8B, POFUT2, PITPNC1, P2RX6, ZFP42, HEBP1, MYLIP, FBXO22, OR12D2, MAPK8IP2, CROT, LRRC38, FAR1, DDRGK1, BMPR1A, WDR19, TMOD4, CCNI2, MAN2B1, DDX24, SLC35B2,
HTR2B, PPP2R5A, GPR37L1, CEACAM4, GJA3, WNT9B, ITGB2, AGL, KLHL6, RRP12, P2RY6, PEG10, BST1, ESRRG, IHO1, TAAR6, WBP2NL, ADGRE1, RFC4, DSE, CCDC191, MTFP1, EXD3, CENPH, TMEM106B,
ENTPD3, GRIN3A, SAMD4A, PCOTH, FOXJ1, ZMYND11, TRIM37, PCDHB14, PURA, NDUFAF6, PTPN7, CUL3, BEND5, ATP8B2, SLC9A4, MAPKBP1, OST4, ARIH2OS, C2, IZUMO2, TFPI2, DHRS4L2, KRTAP22-1, CYRIB, OGDH,
SLC25A34, ZNF20, IQSEC1, ZFYVE27, OSBPL6, MAMLD1, ADH4, BFAR, MRFAP1, YIF1A, MRGPRD, CLIC4, SUN2, IRS2, OSBP, OR4F5, WWTR1, NKX6-2, KIF15, AKAP6, PHLDB1, ADSS1, PSMC3IP, KDM5A, POLDIP3,
SPINK7, CNPY3, PTPRD, SKIDA1, LRRFIP2, AMDHD1, SCNN1G, BANF1, DRC8, OR52W1, STAM2, SPATA33, LRRC14B, NPW, CD200R1, TMPRSS11E, ZNF615, RUNX1T1, ITIH3, IMMP2L, CCDC17, SEPTIN7, MIPEP, ZNF354B, MICU2,
CBFB, TBC1D14, IL17RC, GARIN2, ACOXL, CDH7, TBC1D8, FOXO4, GARIN5A, ZNF99, MARK3, TNFAIP8, CCDC28B, CREB5, CBL, RPUSD3, ZNF395, ITGB1BP1, CIMAP1A, OR4B1, PITRM1, KATNB1, SCAPER, TMEM178A, PPP1R3D,
HK3, CACNG5, NFYC, DDI1, WARS1, TIGD6, NFS1, NPM3, HPCAL4, WDHD1, NEK4, MRAS, CFAP263, CT62, EEF1G, TSPAN4, ILK, FFAR4, CEP350, RTP1, ACKR2, LCOR, SORBS1, RNF10, PTGER2,
JOSD2, MYL10, SEM1, PLA2G4B, CCL19, PWWP3B, KIAA1958, C6orf163, SHROOM3, EGFL7, PSMA8, ANKRD35, PMM2, DYRK4, SHOX2, ZNF383, LRPAP1, METTL2B, MYO18A, ZSCAN9, LENG9, MRPL22, C8orf74, DEDD2, VWA5B2,
USP17L7, ATG13, PTK6, SLAIN1, WDR55, LTBP2, TMEM175, TMEM100, KCNIP2, CCDC121, S1PR3, OTUD5, RNF11, PDE4D, VIPAS39, DUSP9, RABGGTA, RABGEF1, RNF225, GAPDH, MLLT10, TMEM169, TEX15, CRELD1, PHLDB2,
SFRP2, AGPAT3, ADH1C, TYW1, RNF182, FXR2, ZDHHC9, ANGPTL5, NEK8, SPAM1, TFDP1, DENND6A, ASB13, CMTM3, AP4B1, ARRDC4, GCC2, APOBEC1, SPMIP10, RS1, ECH1, RGPD1, TMEM52B, AKR1E2, CAMTA2,
GLUL, FDXR, NKX2-8, SAP30L, MMEL1, CT45A7, PIK3CB, NTMT1, TMEM151A, CDC37, NHSL3, SH3PXD2B, SDC1, ALDH9A1, CSF1R, PPAN-P2RY11, RPL8, NFKBIB, STRN3, FBXL6, RPL30, LINC01620, HORMAD1, STIP1, UBE2J1,
TMEM86A, TEPSIN, UBE2I, PLS3, RAB40AL, TIMM23, MAST2, MAVS, PDHA1, MAK, PNLIPRP2, TNFSF18, KIF5C, OR52N5, MARS2, NOX4, KLHL21, RBM44, SLC1A5, TEX10, G6PC1, BTRC, ZNF687, MED21, ODAD2,
PSMG1, CRMP1, MIMS1, ANKRD20A4P, AGAP4, RSPH4A, MKS1, RMND5B, ATXN7, SAMD15, CEACAM21, VTCN1, VWA3B, CA5A, GRPEL1, HCAR2, ARSF, STS, SUV39H1, PPIP5K1, NPDC1, MCTP1, CITED2, PAICS, SLC6A20,
ASAH2, CHRDL1, NCAN, SCOC, OAS1, ACO2, MYF5, ADA, CUX2, KNL1, TSC22D1, CDPF1, CYP2C18, FAM32A, JADE1, STRA6, LPL, TSPAN32, PTGDR, ZNF197, MACIR, TMEM102, SNU13, CEP19, SCO2,
TJP2, SLC15A4, TOMM6, ACE2, PXMP4, SLC18A3, TBC1D9B, EVX1, MAP3K2, SNRNP35, CACNG6, LMO7, BEST3, WNT7B, ERBIN, IDH1, NAT10, APPL2, ZNF418, CFC1, ACSM4, CYP11B1, EPB41, USP13, SLC10A7,
ALPI, BTNL9, BSCL2, FLT3LG, IL20RB, ISOC1, R3HDM4, CRACR2A, RGS10, DNASE2, OSGIN1, VEPH1, EXOSC7, ZFAND5, CIROZ, MCM7, CEP126, PAK1, SLC22A13, SNX32, RPS10, CD207, DGAT2, BECN1, PRMT1,
CLDN2, PJA1, DOCK8, MCCD1, KY, MDH1B, ERBB2, CCL13, DDX4, PCED1A, BASP1, H1-2, OTOA, ZNF433, HECTD3, NACA, EML2, TFF2, ABCC11, RPS17, VSX1, HMGA1, MORN4, SPANXD, ESCO1,
LIPE, CNTN4, ZNF506, SP100, UBE4A, DNASE1L3, FAM162B, RSL1D1, ZFAND6, TCF7L1, ZNF112, INHBA, MICAL2, PRDX1, NEK10, ZMAT5, ANO5, ST6GALNAC1, NFYB, LBR, FRMPD4, OR10V1, PKIG, LMNTD1, TRIM60,
DALRD3, SHISA7, NSD2, SCRIB, RUFY3, GDF2, FAM133B, BCO2, CHD1, ARFGEF2, SPRYD4, TAC1, RALGDS, SERPINB11, PELP1, NCK1, ZFHX3, TRIP11, NEDD1, XCL1, DGLUCY, APOL5, CBY2, TTI1, SBF2,
SHISA5, IL15, PYCR1, BRD1, MYLK, TREML1, IKZF3, GCDH, POU3F4, RGS12, PTMS, C1QTNF7, NUDT6, CNST, OTOL1, MLKL, EGFL8, PLEKHS1, AMPD3, USP3, DCAF4L2, RNF7, MTHFSD, CRABP2, PI4K2A,
GFRA1, PRUNE2, SOAT1, KLHL25, WIPI1, ZFP64, KPTN, SLC6A19, KHDC3L, CAPN11, C1QTNF5, TCIM, LINGO2, DDHD2, ARHGAP6, AKAP3, TAS2R46, NPHP4, DCN, TAFA1, ILKAP, LPAR3, GPR157, CHCHD1, PDCD10,
ANKRD13B, IMPA2, HECW1, LRTM3, NKIRAS1, RBFOX3, CAMLG, OR2T27, C1orf159, LIX1L, C16orf78, NIF3L1, ZDHHC11, GPR171, HADHA, MRPS14, ATN1, FANCG, AJUBA, KCNMB2, ABCA8, IGFBP1, TWIST2, FBF1, BTN2A2,
PPP5D1P, NOL9, HSFX1, UGT1A8, FUT2, TBCC, BEND3, TNFRSF10D, LIPH, PAPSS2, MYPN, MCU, HELT, MKLN1, GET1, CLIC1, TBL1X, TLN2, ALDH3A1, COX5A, CEP83, GTPBP1, HSPB3, LRFN1, TRPC5,
LHFPL1, MUCL1, MT4, TPP1, ESR1, USF3, ZNF345, ADORA2A, COPS9, CHRNA9, MINAR2, KIF18B, GMIP, CSF3R, AARD, IGSF11, COL22A1, HSD11B2, VPS36, LCK, PDIA2, OR8H2, C1QTNF1, SYCE1L, UBTFL1,
OR1A1, CCR1, ACVR1, PLEKHJ1, RUMY4, FBXO8, EIF2B2, KRTAP4-5, TGIF2, GOSR1, CXCR3, OAT, B2M, SLC15A1, MC3R, TTLL9, NBL1, IKBKG, VAV2, FGL1, TLK1, RPL15, SPIN1, IQCC, KLK11,
TTC39A, APCS, ANKRD20A1, EPHX3, PTCD1, ACTL7A, CASP1, EPCIP, PLEKHG6, SLC71A2, SYCN, MARCHF11, REG4, ICAM2, ZNF460, STX19, DTX4, ABLIM3, OR1L4, SOX5, HPRT1, SEMA5B, MRC2, SLC2A12, GTF2H2,
GALNT8, H4C12, MED13L, DIO2, ASB2, NREP, CAVIN2, FAAH2, TRIOBP, BCL9, EHF, CCDC185, ABCG1, DOK3, MSRA, SWAP70, ZNF445, LFNG, CETN2, OXTR, RNF17, TMEM185A, MYBPC2, LDLRAP1, RFTN1,
MYL12A, LIN37, TENT5D, ZZZ3, SYCP2L, MUC22, MDC1, PUF60, APOD, MLH1, BMPR1B, FAAP20, VPS39, ABTB3, KCNG2, HCN1, CDNF, LEMD2, C8orf44-SGK3, TNFRSF12A, USF1, LRRC39, PLIN4, LINC03041, OSGIN2,
SGSM3, ECI2, C15orf40, SEC16A, SLC41A2, TM2D1, TCHH, SLC38A4, ARFIP2, TMEM183BP, TNFSF15, LRRD1, GIMAP2, RAB11FIP5, COTL1, TERF2IP, TRA2A, GRM8, REEP4, ZNF215, CITED1, SLC28A3, HOXC6, PAF1, TMPRSS11F,
TET1, TPO, FIBCD1, C3orf36, MYLK4, SPATA31G1, GRM5, ADRB3, MAL2, SLC44A4, DNAJB12, CLCA4, PCDHGB4, GPRC6A, DHRS12, KCTD14, SGF29, DPPA3, TAS2R19, ARL6IP6

Cells: PANC-1 (Pancreatic Cancer Cell Line)
Setup: Drug Exposure, 14 Days, Gemcitabine 25.0 nM
Phenotype: response to chemicals
